Organism: Homo sapiens
Source: Enrichr library RummaGEO DrugPerturbations 2025
Set type: genes differentially expressed after treatment with a drug or compound
Resource: https://rummageo.com/

Up-regulated or higher (541):
A2M, ABCA3, ABCC3, ABCG2, ABLIM3, ACE, ACSL5, ACSS2, ACVRL1, ADAM23, ADAMTS2, ADAMTS4, ADAMTS7, ADAMTSL4, ADAP2, ADCY4, ADCY6, ADGRF5, ADGRG1, AFAP1L1, AGTR1, AK5, ALDH1A1, ALDOC, ANGPT2,
ANGPTL2, ANKH, ANKRD33, AP1S2, AP3M2, APBA1, APBA2, APLN, APP, APPL2, ARHGAP17, ARHGAP24, ARHGEF10L, ARHGEF15, ARRB1, ARRDC4, ARVCF, ASRGL1, ATG16L2, BAALC, BACE2, BATF3, BBS2, BCAM, BCL11B,
BCL6B, BEX4, BKGD, BMP6, BMX, BNIP3L, BTG2, C11orf96, C14orf39, C1orf115, C22orf23, CA4, CADM2, CAMKK2, CAPN2, CARD8, CAVIN2, CCDC102B, CCDC149, CCDC69, CCM2L, CCND2, CCNG1, CD34, CD44,
CD47, CD68, CD82, CD9, CD93, CDH5, CDHR1, CDRT4, CERK, CHST1, CHST2, CIDEA, CLEC14A, CLEC1B, CLIP2, CLU, CNKSR3, CNOT12, COL18A1, COL5A3, COL6A1, COL6A2, COL7A1, COLEC12, CPA4,
CPM, CPQ, CPT1C, CPXM1, CRACDL, CRAT, CRYL1, CSF2, CST1, CTNNBIP1, CTSB, CTSO, CYP27A1, CYP3A7-CYP3A51P, CYP51A1, CYTL1, CYYR1, DBNDD1, DENND3, DEPP1, DGKA, DHCR24, DIPK2A, DIPK2B, DKK3,
DLL4, DNAJB5, DNALI1, DOCK6, DRAM1, DSCAM, DTNA, DUSP4, DUSP6, DYNLT3, DYSF, EBF4, EDNRA, EEF2, EFCC1, EFEMP1, EFL1, EFS, EIF4A2, EIF4B, ELAPOR2, ELMO1, EMCN, EML6, ENO2,
ENPP2, ERG, ERGIC1, ESAM, ESM1, EZH1, F11R, FAM107A, FAM107B, FAM124B, FAM131A, FAM163B, FAM167A, FAM180A, FAM20C, FAM241A, FAM3D, FAM78A, FARP1, FDFT1, FGD5, FGFR1, FITM2, FLT1, FLT4,
FMN2, FMOD, FN3K, FOSL1, FOXF1, FOXF2, FOXL1, FRY, FYN, FZD7, G0S2, GAA, GABARAPL1, GALNT11, GALNT18, GALNT6, GBA2, GBE1, GBP2, GCNT2, GDF15, GFPT2, GIMAP1, GIMAP2, GIMAP4,
GIMAP6, GIMAP8, GIPC2, GLUL, GMNN, GPC1, GPC2, GPR176, GPX3, GRAMD4, GRID1, GSDMC, HAS2, HCLS1, HCN2, HDAC5, HEY1, HEYL, HID1, HMGA1, HMGCS1, HOXA10, HOXA5, HOXA7, HOXB4,
HOXB5, HOXB6, HOXB9, HS3ST3A1, HS3ST3B1, HSPA12B, HTR1D, HTRA1, HTRA3, ICA1, ICAM5, IGFBP2, IL15RA, IL17D, IL33R, IL7R, INHBB, INKA2, INPP5D, INSIG1, IQSEC3, ITGA10, ITGA5, ITGA6, ITGB4,
ITPKB, JAG2, JAM2, JUN, KAZN, KCNAB2, KCNE3, KCNE4, KCNF1, KCNG1, KCTD11, KDSR, KIAA0040, KLHL17, KLHL6, KRT3, LAMA4, LAMB3, LAPTM5, LCP2, LDB2, LHX6, LIN7A, LLGL1, LMNB2,
LMO4, LOXL2, LPCAT1, LRATD1, LRRC32, LTBP4, LURAP1L, LXN, LYVE1, LZTS1, MACIR, MAF, MAFG, MALL, MAMDC2, MAN2C1, MAP3K3, MAP3K5, MARK4, MAST2, MCAM, MCTP1, MEIS1, METTL9, MFGE8,
MGAT4A, MGLL, MLIP, MMD, MMP1, MMRN1, MMRN2, MOB3C, MPZL2, MRI1, MROH1, MSMO1, MSMP, MTSS1, MTSS2, MTUS1, MYCT1, MYO1D, N4BP3, NANOS3, NBPF8, NDN, NDNF, NDRG1, NETO2,
NEURL1B, NIPAL3, NLGN2, NLRP1, NMT2, NOTCH2NLR, NOTCH3, NOTCH4, NPFFR2, NPPC, NPR1, NPRL3, NR1D1, NRARP, NRG1, NTN4, NTNG2, NTSR1, NUDT4, OCLN, OLFM2, ORAI2, OSBPL5, PABPC1, PACS2,
PALD1, PALMD, PAMR1, PANX2, PAPLN, PAQR5, PBX2, PCDH12, PCDHGC3, PDCD4, PDE2A, PDE3B, PDE4B, PDGFB, PDGFRB, PDPK1, PECAM1, PEX5, PGF, PHF24, PHGDH, PIGL, PITPNM3, PLA2G4C, PLAU,
PLEKHG4, PLEKHN1, PLPP3, POLGARF, POPDC3, POU4F1, PPM1F, PPP1R16B, PPP2R5A, PRKAR2B, PRKCH, PRRT2, PRSS12, PRXL2A, PTGER2, PTP4A3, PTPRN, PTPRN2, PTPRQ, PYGB, PZP, RAB11FIP3, RAB5B, RALB, RALGDS,
RAPGEF5, RARB, RARG, RASA4, RASSF2, RELL1, RFLNB, RFX8, RGL2, RGMB, RGS5, RHOJ, RHOQ, RIN2, RNASE1, RNF128, RNF144B, RNF145, RNF182, ROBO4, RRAGB, RUNX3, S1PR1, SBNO2, SCARF1,
SCHIP1, SCNN1B, SDC1, SDC2, SDCBP, SEMA3F, SEMA6B, SH2D3C, SH3BP5, SHANK3, SHC1, SIGLEC15, SIX1, SKAP2, SLC13A4, SLC14A1, SLC1A1, SLC22A17, SLC29A2, SLC48A1, SLC8A3, SMAD3, SMIM14, SMOC1, SNCA,
SNN, SNRK, SNX33, SOCS2, SOCS3, SORD, SOX11, SOX18, SOX7, SPNS2, SPRY2, SPTBN2, SQLE, SSBP3, ST3GAL6, ST6GALNAC3, STAB1, STAT5A, STC1, STK32B, STPG1, STX1B, STX3, STX6, SUCLG2,
SULF2, SULT1C4, SUSD2, SYPL2, TACC2, TACSTD2, TAL1, TBC1D1, TBC1D30, TBX2, TBX5, TBXAS1, TEF, TENT5C, TFPI, TIE1, TIMP3, TINAGL1, TKT, TLE2, TM4SF18, TMC6, TMEFF2, TMEM108, TMEM158,
TMEM200C, TMEM214, TMEM35A, TMEM47, TMEM50B, TNFRSF10D, TNFRSF6B, TNFSF18, TOMM20, TOX2, TP53I11, TP53INP2, TPCN1, TRIB1, TRIOBP, TRNP1, TSC22D1, TSPAN15, TSPAN18, TTC32, TTLL1, TUB, TXNDC5, TXNIP, UACA,
UBE2D1, UBE2R2, VASH1, VGF, VWA5A, VWF, WFS1, WSCD1, XIRP2, XRRA1, YIPF4, ZNF385D, ZNF395, ZNF521, ZNF83, ZNF862

Down-regulated or lower (598):
ABCA8, ABHD3, ABTB2, ACSL1, ACTR3, ADAM10, ADAM19, ADAMTS15, ADD1, ADGRE5, ADGRL3, ADRA1B, AGRN, AIFM2, ALCAM, AMIGO2, ANGPT1, ANGPTL4, ANKLE2, ANP32E, ANPEP, AOPEP, ARF6, ARHGEF26, ARHGEF3,
ARHGEF5, ARK2C, ARMC8, ARNT2, ARSK, ART4, ATP2A3, AURKA, B3GNT5, BASP1, BICC1, BLZF1, BMS1, BRI3BP, BST2, BTN2A1, BUB1, BUB1B, BZW1, C1orf198, C1QTNF1, C1R, C21orf58, C3, C5orf15,
CABLES1, CACNG8, CADM3, CALHM5, CAP1, CARD11, CCDC18, CCDC80, CCDC85A, CCL5, CCN2, CCNA1, CCNA2, CCNF, CD200, CD274, CDC20, CDC25A, CDC45, CDC6, CDCA2, CDH2, CDH6, CDK1, CELSR1,
CENPL, CENPN, CENPO, CENPU, CEP55, CFH, CHAF1A, CHST11, CKAP2, CKAP2L, CLDN1, CLEC18B, CMKLR2, CMPK2, CMTR1, CNN2, CNTN1, COA7, COL1A1, COL1A2, COL3A1, COL4A4, COL8A1, COLGALT1, COPS8,
CORO2A, COX20, CPA4, CPPED1, CRLF1, CRYZ, CSE1L, CSF1, CSTF2, CXCL1, CYP4V2, DAPK1, DBF4, DCBLD1, DCLRE1A, DCN, DCPH1, DDIT4, DDX18, DDX60, DEK, DEPDC1B, DHFR, DHX58, DHX9,
DIAPH3, DIS3L, DKK1, DLGAP5, DNA2, DNAJC11, DNAJC12, DNER, DNTTIP2, DPF1, DPP4, DPP9, DPYSL3, DSC3, DTL, DTX3L, EBF3, ECD, EDIL3, EDN1, EIF1AX, EIF5, ELAC1, ELOA, ENC1,
EPDR1, EPHA3, EPHB6, EPSTI1, ERAP2, ERBB2, ERCC6L, ERI1, ERI2, ERLIN1, ESCO2, ESPL1, ETF1, EXO1, EXOSC10, EXT2, EZH2, EZR, F3, FAM111B, FAM3C, FANCD2, FANCI, FBLN2, FBLN5,
FBXO5, FCF1, FERRY3, FIBIN, FILIP1L, FIRRM, FLVCR2, FMR1, FOXC2, FOXG1, FOXM1, FOXP4, FRMPD4, FSTL1, FUT8, GABBR2, GALNT10, GALNT2, GATA4, GATA6, GBP1, GCNT1, GDF6, GINS1, GLIPR1,
GLMN, GOLM1, GPR158, GPRC5B, GRAP2, GRIA3, GSTM1, GSTT2B, GTSE1, GUCY1A2, GYS1, H2BC21, H4C15, HAPLN1, HELLS, HELZ2, HEPH, HERC6, HFE, HHIP, HJURP, HLA-F, HMMR, HNRNPA2B1, HNRNPA3,
HNRNPD, HNRNPF, HNRNPH1, HNRNPK, HNRNPR, HNRNPU, HOXD3, HOXD8, HSPH1, ICAM1, IFI16, IFI27, IFI35, IFI44, IFI44L, IFI6, IFIH1, IFIT1, IFIT3, IFIT5, IFITM1, IGFBP3, IKBIP, IKBKE, IL20RB,
ILF3, IMPA1, IPO4, IQGAP3, IRF7, IRF9, IRS2, ISG15, ITGA11, ITGA4, ITM2A, JADE2, KBTBD8, KCNQ5, KCNT2, KCTD1, KIF11, KIF18A, KIF18B, KIF20A, KIF4A, KIFC1, KLF4, KLF5, KPNA2,
KRT7, KRT8, LAMA2, LAMC2, LAMP3, LAP3, LARS2, LASP1, LFNG, LIMA1, LMCD1, LMNB1, LMNB2, LOC102724428, LPCAT2, LRP5, LUM, LYPD1, M6PR, MAGOHB, MAOA, MAP2K4, MAPK1IP1L, MAPRE1, MAPRE3,
MARCHF10, MARCHF4, MATN2, MCM3, MCM4, MCM6, MCM7, MCMBP, MDFI, MEGF6, MELK, MEST, MFAP3L, MFSD1, MGAM, MICB, MLH1, MLLT11, MMP19, MMP2, MN1, MNS1, MORF4L2, MPZL1, MRPL3,
MRTFA, MTFR2, MTHFD1, MTMR2, MX1, MX2, MYADM, MYBBP1A, MYBL2, MYD88, MYH1, MYH13, MYH2, MYH8, MYO18B, MYRF, NCAPG, NCAPH, NCOA5, NCSTN, NDC1, NDC80, NDUFA2, NEDD9, NEK2,
NEK6, NEK7, NF2, NFIA, NLGN4X, NOP58, NPTX2, NR2F1, NREP, NRXN3, NSG1, NT5DC1, NUAK1, NUDT16, NUF2, NUP133, NUP50, NUP62, OAS1, OAS2, OAS3, OASL, OBSL1, OSTM1, OXCT1,
PACS1, PAICS, PALLD, PARP1, PARP12, PARP8, PARP9, PARPBP, PBK, PCDH10, PCDH9, PCDHA4, PDGFC, PDLIM3, PDPN, PEX3, PKP2, PLA2G4A, PLAT, PLEKHG3, PLK1, PLOD2, PLS1, PLSCR1, PLXDC2,
PLXNB2, PMEPA1, PML, PMP22, PNPO, PNPT1, POFUT1, POSTN, PPP1R3C, PPP4R1, PRC1, PRICKLE2, PRIM1, PRPF38A, PRR15, PRUNE2, PSAT1, PSMD1, PSMD11, PSMD12, PSME3, PTBP1, PTGFRN, PTGS1, PTGS2,
PTN, PTX3, PVR, PYDC1, PYROXD1, PYROXD2, RACGAP1, RAD23B, RAD54B, RAD54L, RARA, RBBP8, RBM14-RBM4, RBMS1, RECK, RFC3, RGS4, RHPN2, RIGI, RIMS1, RNF40, RRBP1, RRM1, RRM2, SACK1D,
SALL3, SAMD9, SAMD9L, SAMHD1, SASS6, SCAMP5, SCG2, SCGB1D1, SCO2, SCRN3, SEC14L3, SEMA3C, SEMA3D, SEMA4F, SEPTIN7, SERBP1, SERPINE2, SFPQ, SFXN2, SGK1, SGO2, SH2D4A, SH3RF2, SHCBP1, SIRAL2,
SIRPA, SKA1, SKA2, SLC16A9, SLC19A2, SLC25A12, SLC25A15, SLC25A21, SLC26A2, SLC35F3, SLC4A1AP, SLC4A2, SLC71A2, SLC7A5, SLFN12, SLFNL1, SMAD7, SMARCA5, SMIM29, SOX17, SP100, SP140L, SPAG5, SPART, SPDL1,
SPECC1, SPOCK1, SPRY1, SRF, SRGN, SRSF1, SRSF6, SSC5D, SSR1, ST3GAL5, ST6GAL2, STAT1, STAT2, STC2, STIL, SULF1, SULT1A1, SULT1E1, SUSD1, SVEP1, SYNPO, TACC3, TARS1, TBX15, TBX20,
TCF19, TCOF1, TCTN1, TDRD7, TES, TFPI2, TGFB2, TGFBI, THEM4, TIAM1, TICRR, TIMELESS, TIPARP, TLR3, TLR4, TM7SF3, TMEM156, TMEM164, TMEM237, TMPO, TMT1A, TNFAIP6, TNIK, TNS1, TPBG,
TPM1, TPX2, TRA2B, TRIM14, TRIM26, TRIM69, TRIP13, TSPAN8, TTK, TTYH2, TUBA1C, TUFT1, UBXN2B, UGCG, UHRF1, ULK4, USP1, USP18, USP32, USP40, UTP14A, VANGL2, VDR, VEZT, WDR4,
WEE1, WT1, XAF1, XPO6, YIPF5, YWHAZ, ZC3H12A, ZDHHC6, ZMPSTE24, ZNF101, ZNF175, ZNF185, ZNF189, ZNF268, ZNF274, ZNF334, ZNF365, ZNF587B, ZNF703, ZNF75A, ZW10, ZWILCH, ZWINT

Gene list: GSE233679 6 V 7 NICOTINAMIDE HUMAN
Study: GSE233679
